Set: Clobetasol propionate_SW480
Species: Homo sapiens
Database: Harmonizome dataset Tahoe Therapeutics Tahoe 100M Perturbation Atlas
Description: Clobetasol propionate perturbation in SW480 cell line (Tahoe Therapeutics)
Set type: drug perturbation
Association: gene-drug perturbation associations by differential expression of gene following drug perturbation
Measurement: gene expression by RNA-seq

Increased expression (100):
NAV2, ROBO2, CDH13, KRT18, MAML2, SCD, AKAP12, PTPRN2, PGK1, KIZ, DST, HNRNPA2B1, ANO1, ASPH, HSP90B1, SYT1, SDK1, PPFIBP1, NKD1, GBE1, HSP90AB1, CANX, ZBTB20, ITPRID2, AGAP1,
CDKAL1, CEMIP, P4HA1, HNRNPU, CDK6, CBX5, BIRC6, HUWE1, PCBP2, TNIK, RAD51B, ENO1, SKAP1, GRIN2B, PDE4D, EHBP1, LIMS1, SLC2A1, GMDS, ERC1, LRBA, AIG1, SFPQ, MTHFD1L, EXOC4,
SLC5A3, RPL7, GNPDA1, HNRNPDL, NR6A1, SLC1A5, FLNB, ITGA6, ARGLU1, PCCA, DNAJC5, SEPTIN9, ACACA, ADGRL2, CTNNA1, DOCK9, EIF4G1, LUC7L2, APP, HSPA5, NPAS2, MACF1, EIF4B, MSN, ARHGAP12,
RASGRF2, GRIK5, TRMT11, PEAK1, MYH9, DSPP, DNAJC15, HNRNPR, KDM4C, NSD1, UGGT2, ARID1B, SPTAN1, SRSF1, RBMS1, TPM4, CCNY, FUT8, PUM3, PTPRJ, HSD17B12, N4BP2L2, ARHGAP26, XPO1, RIMBP2

Decreased expression (100):
GAPDH, TPT1, ACTN4, RPS6, EGR1, EZR, NCEH1, RPL35A, ACTG1, RPLP1, LOC102724023, DCBLD2, TMSB10, SERPINE1, RPS8, ANXA2, RPS19, RPS24, NAP1L1, RPS12, RPL37A, RPL23, PTPN14, RPL36A, RPLP2,
RPS3, RPL26, RPS2, VMP1, RPL12, EFNB2, NFAT5, LMO7, LOC112694756, SMAD3, RACK1, KLF6, PTMA, RPL4, RPS4X, IER3, RPL32, RPL9, GNB1, JUN, PERP, POLR2A, TGFBR2, RPL37, RASSF6,
MT2A, RPL34, EMP1, SOX4, ARL6IP1, FTL, RPL36, RPS25, FOXP1, CALM2, SLC25A5, VCL, RPL38, RPL35, SQSTM1, RPL11, GNAS, RPL31, TM4SF1, RPL19, RPS21, SVIL, EIF1, RPS13, HMGB1,
SMC4, BMP5, RPS23, RPLP0, RPL5, S100A10, RPS27A, SPRED2, GCC2, SOX9, PHLDA1, RPL28, SDC4, RPL13A, MYO1E, MYL12B, DUSP6, RPL39, RPS14, CTNND1, MORF4L2, ITPR2, TJP1, SMURF2, RPS20
